Organism: Homo sapiens
Source: Enrichr library LINCS L1000 Chem Pert
Set type: genes differentially expressed after treatment with a drug or compound
Resource: https://clue.io/

Up-regulated or higher (284):
AASS, ABCA1, ABCC5, ABCF2, ABCF3, ABHD17B, ABHD2, ABHD6, ABI2, ACSBG1, ACTG1, ADAM17, ADAR, ADCYAP1, ADIPOR1, ADM, ADRA1A, AGA, AGO2, AGRN, AHNAK, AK2, AKR1B1, AKR1C3, ALG12,
ALOX5AP, AMACR, AMFR, AMZ2, ANKLE2, ANKRA2, ANKRD12, ANXA11, AP1M2, APBB2, APEH, APPBP2, AQP1, AQP7, ARF6, ARHGAP19, ARHGAP22, ARHGEF10, ARHGEF2, ARID4A, ARPC2, ASCL3, ASIC2, ASMTL, ASXL2,
ATG9A, ATP11B, ATP2B1, ATP2C1, ATP5F1D, ATP6V1C1, ATRAID, ATXN10, ATXN2L, AURKA, B3GALT2, BAHCC1, BGN, BHLHE40, BLCAP, BLTP1, BLVRB, BMP7, BNIP3, BORCS6, BRCA1, BRS3, BUB1, C10orf95, C1QA,
C1QB, C2CD2L, CA4, CACNA1D, CACNA1G, CACNG5, CALM1, CAPG, CAPRIN1, CAPZA2, CARD10, CARMIL1, CASKIN2, CASP8, CCDC106, CCDC144A, CCL17, CCL19, CCL5, CCND1, CCR9, CD44, CD47, CD81, CDC14B,
CDC40, CDC42EP4, CDH10, CDHR1, CDKN1C, CELF3, CENPS, CEP68, CEP72, CEP76, CFH, CGREF1, CHD1L, CHL1, CHMP1B, CHN2, CHP2, CHRNA9, CHST3, CIB2, CLDND1, CLEC1B, CLN3, CLN5, CLN8,
CLU, CNPPD1, CNPY2, CNTNAP2, COL1A1, COL4A3, COLGALT2, COMMD8, CPD, CPNE6, CRAT, CREB3L1, CREBL2, CRIM1, CROCCP3, CSF2RA, CTAGE11P, CTNNAL1, CTRB2, CTSB, CYBC1, CYLD, DBH, DICER1, DIRAS3,
DKK3, DLGAP4, DNAI2, DNASE1L1, DPM2, DUSP22, DYNLT1, EBLN2, ECHDC1, EDA2R, EDEM3, EFNB2, EFR3A, EHD1, EHMT1, EIF1AX, EIF2B3, EIF2S1, EIF6, EMSY, EN2, ENDOU, ENSA, ENTPD1, EP300,
EPN2, ERLIN1, ESD, ESR1, F11R, FAIM, FAM149B1, FAM153A, FAM50A, FDFT1, FERMT2, FGF5, FOSL1, FOXF1, FOXN3, FUT9, FZD3, GABRB3, GAS2, GATA1, GGA2, GMPPA, GNAT3, GNL3LP1, GRAMD1B,
GTF3C2, H2BC8, HBEGF, HCN2, HDAC6, HERPUD1, HLA-F-AS1, HNRNPAB, HNRNPH2, HOXA11, HSPA13, HTR5A, IFT122, IFT20, IL16, IL21R, ILK, INTS3, IQGAP1, KCNJ12, KCNK7, KIRREL1, KPNB1, LAMB4, LRRC14,
MIA2, MISP, MKNK1, NALF1, NOP14-AS1, NPRL2, NSUN5P1, NUDCD3, NUDT9, NUP42, NUP62, OAT, OR2B2, OR2S2, OR7C1, PDGFRA, PEA15, PKLR, PLCE1, PLK1, PLS1, PMM2, PNMA2, PPIL2, PRPF18,
PSMB8, PTN, PTPN12, PTPRC, PUS7L, RAC2, RAD50, RADX, RAP1GAP, RBM6, RBMX, REEP5, RTF2, SH3BP5, SLC37A4, SOX11, STK38, STMN1, SYK, SYNGR3, TATDN2, TBC1D1, TDRD3, TFEB, TMEM106C,
TMEM59L, TP53, TP53BP1, TRAPPC3, TRIM2, UGDH, UGT8, XRCC6, ZNF365

Down-regulated or lower (199):
PRKG1, NIBAN1, MAPK9, GPR161, ANKRD36BP2, CD86, DNAJC4, LAGE3, ZC2HC1C, NRCAM, APPBP2, EIF4G1, DEGS1, DDX27, COX11, AP3B1, GP9, NR1H2, CES3, FUT2, DCAKD, ADAM22, COX7A2, ATP5MJ, TIMM17B,
WIPF2, CIC, GK, GNB3, HNRNPC, CALCRL, SACK1E, MNAT1, ARMC8, SHB, CREBBP, CD6, RPN1, CDC14A, ACTR5, DENND3, GPATCH3, MYL9, ANKRD27, CENPA, H2AC11, COL4A6, H2AC8, ASGR1, TGFBR2,
ARHGEF10, H2BC5, ANKRD2, AKAP13, CPNE3, CD24, PAK4, P2RY13, BCAR3, DUSP3, HPCA, ATP6AP2, FRAT1, LRRC41, DLX4, GABBR1, SMG7-AS1, ADCY1, RAB31, ALPG, MOG, ISL1, CLEC5A, ACTL7A, AMD1,
GUCA2B, ADI1, COL1A1, ANKRD12, TAOK2, ACTB, ANXA3, KIFBP, CCDC91, GRK3, BEAN1, OXCT1, SKP1, FXYD3, CDC42EP3, WASF3, CD7, FBRS, HROB, CD47, TBC1D31, BAZ2A, POP4, ITGA7, ASB1,
ELK1, CXCL1, FERMT2, CENPN, MZF1, C2CD2, FASTKD1, ARHGEF40, ABHD2, CACNG1, ATP6V0A1, PTPRC, COX7B, FBXW4P1, S100A13, CDH18, FGFR2, JMJD6, FRZB, CDK16, FZR1, GFI1B, SMARCC1, GABRA5, CLDN9,
ARHGAP35, PIP4K2B, CXCL2, CDC14B, ANKRD13C-DT, GPM6A, COL5A1, PXMP2, GAS7, H1-10, WIPI1, ALG8, ACOT13, ARL1, BRD3OS, ARMCX6, OXLD1, ADAM5, ELMO1, ANKHD1, ATP9A, GTF2A1, FRAT2, DBN1, NENF,
STAT5B, APAF1, FUBP1, ATP8B4, PRUNE1, PSME2, GOLGB1, CDKL5, PTPN21, GUCY1A2, ASS1, BABAM2, ARHGDIB, BTN3A1, OGDH, TRAPPC6A, LSR, FN1, AASDHPPT, GPLD1, IL1R1, ALAD, CLCA1, CYP1A1, ARL6IP4,
CASP10, TOR1A, GABRG2, TFDP1, CAP2, H2AZ2, FGF18, CD84, ASTN1, ERG28, AZGP1, BCL6, GABRP, AP4S1, HGF, AGXT, DAXX, LAMP1, ANXA5, DOCK6, SULT1E1, COA1, ATP2A3, BAD

Gene set: CPC006 MCF7 24H-phorbol-12-myristate-13-acetate (pma)-10.0
